# NQO2

Organism: Homo sapiens
Source: Harmonizome dataset LINCS L1000 CMAP CRISPR Knockout Consensus Signatures
Set type: gene perturbation
Association: gene-gene associations by differential expression of gene A following perturbation of gene B
Measurement: gene expression by L1000 assay

NAD(P)H dehydrogenase, quinone 2. This gene encodes a member of the thioredoxin family of enzymes. It is a cytosolic and ubiquitously expressed flavoprotein that catalyzes the two-electron reduction of quinone substrates and uses dihydronicotinamide riboside as a reducing coenzyme. Mutations in this gene have been associated with neurodegenerative diseases and several cancers. Alternative splicing results in multiple transcript variants. [provided by RefSeq, Mar 2014] (NCBI Entrez Gene Database, 4835)

Increased expression (250):
CA2, STK10, CASP10, PRDX2, PIP, LSM5, CD36, AUTS2, STC1, AZGP1, PRKAR2B, TACSTD2, PDZK1IP1, XIC, TFPI2, HLA-DQA1, TPBG, AQP3, SCGB2A2, ZNF652, NR4A2, HSPA6, MGLL, PCNA, DHDDS,
ACSL1, MAP7, ABHD4, LRRN3, EVI2A, TARP, LCN2, OSBPL10, DOCK9, GUSBP3, CAMP, CEACAM6, NPIPB3, STK38, CYFIP2, ATP8B1, HK2, GREM1, CYTIP, PYCARD, ZNF721, CPE, PFKFB3, FGF13, ZNF160,
H2BC5, SC5D, PLAAT3, CDKN1A, EPCAM, CPB1, SCGB1D2, MYO1B, EZR, HSPA1A, NPC1, PLAAT4, EGFL6, DEFA4, DYSF, PERP, GPNMB, CTSS, UPP1, EIF5A, ZNF91, PXDN, ADIPOQ, PXDC1, ACKR3,
LITAF, GNG11, PPP1R1A, PJA1, WWC1, DIP2A, IL6, GALNT6, CYP4B1, SEC61G, ASS1, RND3, CD55, SLC38A2, LXN, TRIB3, TBC1D9, CREM, CTSK, BIRC3, AMOTL2, VNN2, ESYT1, ZNF395, BASP1,
HCP5, TUFT1, CITED2, SGK1, MARCKS, CPA3, PELI1, GPR171, PIK3CD, SOCS1, PLIN1, HBD, LTB, RARRES2, PLEKHM1, ETS1, RETREG1, RGCC, PPP1R16B, RNF125, ZNF611, PLK2, NOTCH2NLA, SPINT1, S100A12,
ZHX2, HAUS2, SLC38A1, KRT19, MIR22HG, LOXL2, SLC2A1, CHMP4A, H2AC6, ARNT2, PEG10, MAP4K4, ADIRF, REEP5, NEDD9, ARMCX1, VPS37B, NUSAP1, TPD52, KCNS3, ELF4, CAV2, C21orf91, NID2, RREB1,
S100A4, THBS2, CD52, DCLK1, CTBP2, TMEM204, CLC, MCL1, WSB1, INHBB, FBXW12, GBA1LP, XRCC2, NXN, STX3, APOLD1, FA2H, RGS16, ZKSCAN1, S100A11, THY1, HSPB8, RAB11FIP1, DERL2, VTCN1,
ANXA3, ZC3H12A, TOX3, TMEM140, KRT17, AHSP, GAREM1, NANS, MPHOSPH8, ATP2A3, KLHL9, ALOX5, FIS1, LRP2, SEMA6A, ACD, CASP4, XBP1, BTG2, DLD, CIDEA, PLXNC1, TAC1, MAFB, C1orf56,
TMSB15A, YAP1, MAD1L1, GTF2H3, BCAS1, ASNS, MKNK2, BPHL, COL11A1, RIN3, TAP1, NDNF, ITM2C, TOB1, ATP6V1G1, SLC2A10, NFATC3, GSDMB, CHAC1, GPRC5A, TSPAN13, RSL1D1, SLC2A3, MAP1LC3B, CDH1,
ZNHIT1, ASPN, SLC16A6, SARAF, CDV3, CRYAB, RGS3, MGAM, HOXD1, TRIP6, HLA-F, H2BC12, MRPS33, DACH1, ZNF430, ZNF44, WIPI1, HBP1, BEX4, MRS2, PON2, POLR1B, DLX2, MAP2K7, BCAS2

Decreased expression (247):
RPS4Y1, DKK1, IGFBP2, EIF1AY, SRC, ALDH1A2, DLK1, ACSL5, PRKCA, KDM5D, MYBPC1, SUB1, TSPAN7, SELENOW, SIRT3, MTMR11, GSDME, TPM2, LGR5, PRMT1, ODAM, TLR4, CDH2, MEF2C, DES,
DMD, RB1, APOA2, CD1E, SPINK1, ASCL1, AKAP7, PGC, MGP, SLC16A1, ADAM28, IGFBP1, PPP1R3C, SLC5A6, PRR7, OXTR, FAM3C, EFEMP1, FABP1, PLD3, COQ8A, CTSH, CST3, LZTFL1, RAMP1,
UBE2S, GATM, CHI3L1, DIRAS3, STK38L, CD69, APOA1, MMP12, CYFIP1, FGL1, CHKB, CYP2E1, PODXL, SLCO1B3, RUBCNL, A2M, CPQ, FCGRT, F12, FMO5, SMPX, DDX3Y, SLC26A2, EREG, SERPINF1,
BCHE, AHSG, AKR1B10, TUBA1A, KCNN4, MSX1, APOC3, ITM2A, LOXL1, CYP3A4, NXT2, ALDH3A1, GATA6, EPAS1, SULT2A1, SERPIND1, DESI1, TNPO1, ACTA1, BAG2, CSRP3, ST3GAL6, ETV5, PAH, APOC2,
PALLD, YEATS4, MYL2, TMEM38B, CD320, PTP4A2, ATP2A2, NUCKS1, HS3ST1, PYROXD1, LGALS1, MPHOSPH9, TTN, FAM216A, RMND5A, RARRES1, CHPT1, ID1, METRN, CXCL5, BAALC, GREB1, TTR, ACTB, C1S,
ELP1, RAB4A, PITX1, ORM1, GABRP, NR2F1, ADAMDEC1, PACSIN3, IL7, APOB, MMRN1, MAOB, AGPAT5, MYL1, DPYD, HP, TMEM14A, CKM, DMPK, HEPH, AMBP, FGG, RPS5, CSF1R, CPB2,
LRP12, AKR7A2, KLHL41, MOXD1, YBX3, GLUL, RAD51AP1, LYN, TSC22D1, NHS, ANP32E, FERMT1, ABCA6, NPM3, CEP55, CUTC, EMX2, USP9Y, CDC42EP4, NAGA, MT1G, KCNMB1, SERPINA1, SACS, FXYD6,
MAGEA3, RNPS1, CAPN6, GRWD1, KRT6A, PTK7, IGFBP4, APLP2, PPP1CB, PRR16, CGRRF1, PRKDC, UBE2M, WT1, FBXO11, ZFP36L2, AQP4, PCOLCE2, CTNNA2, CDC45, PLSCR4, EMP3, CD1A, LRP1, TSEN2,
ESD, NEK4, SQLE, B4GALT6, SERPINC1, RRAS, SATB2, SLC27A5, ACSL4, IPO5, HAS2, APOH, ENO2, HNMT, MYH2, DAPK1, CD302, C3, ISOC2, CPSF1, SLC38A6, CPS1, SAXO6, PRSS12, IGFBP6,
FANCL, ADH6, ANGEL2, HNRNPUL1, UGT2B4, APOM, ARID4A, C1R, HAND2-AS1, CLIP3, POLD1, NEDD4, SIPA1L1, WWTR1, SYMPK, VRK3, GGA1, ME2, SFTPB, VAPA, SGPP1, AOX1

Link: https://ncbi.nlm.nih.gov/gene/4835
